Set: KDELR3
Species: Homo sapiens
Database: Enrichr library LINCS L1000 CRISPR KO Consensus Sigs
Set type: genes differentially expressed after knockdown, knockout, mutation or overexpression of the named gene
Resource: https://maayanlab.cloud/sigcom-lincs/#/Download

Up-regulated or higher (243):
ABCC10 ADAM10 ADAMDEC1 ADAMTS1 ADCY9 ADM AIM2 AKAP8 AKAP8L AKR1B1 ALOX5AP AMIGO2 AP3D1 ARHGEF18 ARHGEF3 ARNT2 ASNS ASS1 ATP2A2 ATP2A3 BASP1 BEX4 BSG BTG1 BTG2
BTN3A3 C1QA C1QB C3 CADM1 CAMTA2 CASP10 CCNG2 CD14 CD163 CD55 CDCP1 CDK5RAP3 CEACAM7 CFB CHD7 CHGB CITED2 CKM CLU COL15A1 COL16A1 COL4A5 CRISP3 CRYAB
CTSL CTSZ CX3CR1 CXCL10 CXCL11 CXCL13 CXCL5 CXCL9 DAB2 DDX3X DENND1B DNAJC6 DOCK4 DOCK9 DUSP5 EEF1A2 EFHD2 EGR1 EHF ELF4 EPB41L3 EPS8L2 FCGR2A FKBP11 FN1
FNDC3B FOSB FTH1 FZD2 GADD45A GALNT3 GBP1 GBP2 GPNMB GPRC5B GPX3 GREM1 GRIA2 GRINA GSDMB GZMB HERPUD1 HK2 HMGN3 HMOX1 HSPA1A HSPA6 HTRA1 IDO1 IFRD1
IL10RA IL1B IL32 IL6 INPPL1 INSM1 JCHAIN JMJD6 KCTD14 KDELR3 KLF5 KRAS KRT17 KRT18 KRT19 KRT7 LCN2 LIMCH1 LPCAT4 MAF MAGEA3 MAGEA6 MAN1C1 MAP7 MAPK6
MARCKS MCOLN1 MET MICB MINK1 MS4A4A MUC5B MXRA5 MYC MYLIP NCOA1 NCOA2 NOTCH1 NPC1 NRCAM NT5E NUAK1 NUPR1 NXN OGT OSBPL10 PARP12 PARP8 PDGFC PDZK1IP1
PDZRN3 PEG10 PFKM PGBD5 PGGHG PHACTR2 PHLDA2 PLAAT3 PLAAT4 PLAT PLCL2 PLD3 PLK2 PLXNA2 PLXNB2 PLXNC1 PMP22 PODXL PPFIA1 PRDX2 PSAP PSCA PTGS2 PTPRK QPRT
RAP1GAP2 RASA4 RCAN2 RHOBTB3 RIN2 RND3 RNF19B RNF6 RRS1 RTN2 S100A4 S100A8 S100A9 S100P SAMSN1 SCGB2A1 SEL1L3 SERPINA1 SERPINB2 SGK1 SIK1 SLC14A1 SLC30A1 SLC38A1 SLC39A4
SMAD7 SNAI2 SOD2 SOWAHC SPATA20 SPINK1 SPINT1 SPP1 SQSTM1 SSH3 SST STC1 STC2 STUB1 STXBP2 SUSD6 TAX1BP3 TCIRG1 TGFB1 TIMM22 TLE5 TLK2 TLN1 TM4SF1 TMEM158
TNFRSF25 TNFSF13 TNNT1 TNS3 TOB1 TPCN1 TSPAN12 TUBA4A TUBB6 TUFT1 TXLNA UCP2 UPP1 VPS13B WASL ZBED2 ZEB2 ZNF395

Down-regulated or lower (241):
ABCB4, ABHD10, ABITRAM, ACAT2, ACP6, ADGRG2, ADH1B, ADH1C, ADK, ADORA2B, AK4, AKAP12, ALAD, ALCAM, ALDH2, ALDH7A1, AMACR, ANXA6, APMAP, APOD, AQP4, ARG1, ARL6IP1, ARPC5, ASF1B,
ASH2L, ASPM, ATP1A1, ATP2B4, ATP5MC2, B4GALT6, BANK1, BARD1, BCL11A, BIRC5, BPIFA1, BSPRY, C7, CA9, CALML5, CARHSP1, CD1A, CD1C, CD52, CDC20, CDCA4, CDKN3, CDSN, CENPE, CENPF,
CETN2, CHL1, CLEC11A, CNIH1, COX15, CPB2, CPOX, CPVL, CR2, CXCL12, CYB5A, CYP2E1, CYTL1, DAAM1, DCXR, DDX50, DEFB1, DLGAP5, DMTF1, DNAJC9, DNTT, DPH5, DSC1, DSG1, EFNB2,
EGLN3, EIF4EBP1, ELOVL2, EMP2, ENO1, ESD, F2RL1, FA2H, FABP5, FAM162A, FCMR, FLG, FLRT3, FMO3, GAL, GEMIN2, GGH, GINS2, GLB1L2, GLDC, GLO1, GLOD4, GNAI1, GPC3, GPSM2,
GRAMD1C, GRB14, GREB1, GSTA4, GSTO1, GTPBP8, GUCY1B1, GYPC, HAL, HAUS4, HBB, HLA-DOB, HOPX, HOXB6, HOXC6, HPF1, HSD11B1, HSD17B4, HSDL2, HYAL1, IFT46, IGFBP2, IGFBP4, IMPA2, IMPDH2,
INPP5F, ITGB3, ITM2A, JPT2, KIF20A, KLK6, KRT1, KRT10, KRT2, LAMP3, LBP, LSM5, LTA4H, LY6D, MAOB, MIPEP, MLF1, MOXD1, MRPS16, NAP1L1, NCAPD3, NDUFB1, NDUFB6, NEBL, NEK2,
NFATC3, NIT2, NME4, NPY, NQO2, NR2F2, NRN1, NTS, NUDT11, NUP85, NUSAP1, OPHN1, OXA1L, PCCA, PGAM1, PLAC8, PLSCR4, POLE2, POLE3, PON3, PRKCQ, PRPF4, PTGER3, PWP1, RAPGEF5,
RBMX, RBP1, REEP1, RHOA, RLN1, RLN2, RPA3, RPL35, RPN2, RPS6KA1, RPS9, RRAGA, RUFY3, SCD5, SCML1, SCML2, SEC61B, SELL, SERPINB3, SERPINB4, SFTPA2, SFTPC, SHCBP1, SLC25A14, SLC25A15,
SLC25A5, SLC27A5, SLC35A5, SLC35E3, SLC5A6, SMAD1, SMAGP, SORD, SOX11, SPA17, SPINK5, SRPX, SRPX2, SSBP2, STEAP1, STOML2, SULT1B1, TAGLN2, TARBP1, TCF7, TESC, TEX30, TFPI, TGFBR2, THYN1,
TIMM8B, TIMM9, TMSB15A, TPX2, TSPAN8, TSPYL5, TUBB, TXN, TYRP1, UCHL1, UGCG, UGT2B28, UNC13B, WASHC3, WASHC4, ZNF32
